CA-08-ON66_0.01uM
Homo sapiens, Harmonizome dataset NIBR DRUG-seq U2OS MoA Box Gene Expression Profiles

Dose=0.01uM, 3-Cyano-5-(trifluoromethyl)benzyl 4-(4-(1H-1,2,3-triazol-4-yl)butanamido)piperidine-1-carboxylate, Autotaxin inhibitor targeting ENPP2 (Novartis, 86722709)

Link: https://pubchem.ncbi.nlm.nih.gov/compound/86722709
Set type: drug perturbation
Association: gene-drug perturbation associations by differential expression of gene following drug perturbation
Measurement: gene expression by RNA-seq

Increased expression (7):
HHATL, C1orf53, RPS16, RPS13, SF3B6, RPS23, ATP5PF

Decreased expression (28):
MIF4GD, DDX23, ARHGDIA, TK1, CSTF2T, TMEM39B, BRSK1, AMDHD2, TRIM28, CEP131, EMD, GIPC1, FAM120AOS, DIS3L2, DAND5, KIF7, MVB12A, ENO1, EDARADD, EEF2, GPS1, MYL9, RUNX2, CCDC174, CHAC1,
FKRP, PHGDH, RANBP3
